Organism: Homo sapiens
Source: Enrichr library LINCS L1000 Chem Pert
Set type: genes differentially expressed after treatment with a drug or compound
Resource: https://clue.io/

Up-regulated or higher (103):
AASS, ABI2, ACAA2, ADH5, ADRA1A, AGO2, APOE, AQP1, ASGR2, ATF1, ATF4, ATG9A, ATP6V0A1, AURKA, B4GALT4, BAZ2A, BGN, BMP3, BTBD2, C1QB, CA4, CAPZA2, CASKIN2, CCHCR1, CCT8L2,
CCZ1, CDHR1, CEP83, CLBA1, CLDN7, CLOCK, COPZ2, COX7A2, COX7B, CPNE3, DDIT4, DHRS7, DKFZP434A062, DSP, DTL, EHD1, ELK4, EPS8L1, ERLIN1, FMO2, FZD7, GALR1, GLP2R, GLUL, GPRASP3,
GYS1, H2BC8, HDAC6, HEBP1, HNRNPH3, HTR5A, IFT122, IL16, IL21R, JPT2, KIF1B, KIF5B, KIRREL1, L1CAM, LAMA1, LAMB4, MPP3, MS4A4A, MYO10, MYO1F, NOS3, NPHS1, NRF1, NRG1, OAT,
OR2B2, PMAIP1, POLR1HASP, PPIA, RBM6, SLC26A1, TALDO1, TANC2, TESK1, TJP1, TMEM50A, TNK2, TP53, TRIB3, TRIM13, ZCCHC24, ZNF839, ZNF84, ZNF93, ZNHIT1, ZNRF4, ZP2, ZPBP, ZRSR2, ZSCAN12,
ZSCAN16, ZYX, ZZEF1

Down-regulated or lower (47):
- ACRV1 (acrosomal vesicle protein 1)
- AGL (amylo-alpha-1,6-glucosidase and 4-alpha-glucanotransferase)
- AKR1C1 (aldo-keto reductase family 1 member C1)
- APC2 (APC regulator of Wnt signaling pathway 2)
- ASPH (aspartate beta-hydroxylase)
- ATF7IP (activating transcription factor 7 interacting protein)
- BRD3OS (BRD3 opposite strand)
- C6 (complement C6)
- CAST (calpastatin)
- CCP110 (centriolar coiled-coil protein 110)
- CDK17 (cyclin dependent kinase 17)
- CUL5 (cullin 5)
- DBP (D-box binding PAR bZIP transcription factor)
- DDX6 (DEAD-box helicase 6)
- DTNA (dystrobrevin alpha)
- EPB41L1 (erythrocyte membrane protein band 4.1 like 1)
- EPHA3 (EPH receptor A3)
- EPHX2 (epoxide hydrolase 2)
- FLT1 (fms related receptor tyrosine kinase 1)
- GART (phosphoribosylglycinamide formyltransferase, phosphoribosylglycinamide synthetase, phosphoribosylaminoimidazole synthetase)
- GGA2 (golgi associated, gamma adaptin ear containing, ARF binding protein 2)
- HCG4B (HLA complex group 4B)
- HUS1 (HUS1 checkpoint clamp component)
- ICAM3 (intercellular adhesion molecule 3)
- IER3 (immediate early response 3)
- IFT81 (intraflagellar transport 81)
- INF2 (inverted formin 2)
- ITCH (itchy E3 ubiquitin protein ligase)
- LHFPL6 (LHFPL tetraspan subfamily member 6)
- MAP2K7 (mitogen-activated protein kinase kinase 7)
- MSX1 (msh homeobox 1)
- NPR2 (natriuretic peptide receptor 2)
- NPRL3 (NPR3 like, GATOR1 complex subunit)
- NPY (neuropeptide Y)
- NPY4R (neuropeptide Y receptor Y4)
- NQO2 (N-ribosyldihydronicotinamide:quinone dehydrogenase 2)
- NRAS (NRAS proto-oncogene, GTPase)
- PAIP1 (poly(A) binding protein interacting protein 1)
- PODNL1 (podocan like 1)
- RHOV (ras homolog family member V)
- SPEN (spen family transcriptional repressor)
- TGFB2 (transforming growth factor beta 2)
- TMEM242 (transmembrane protein 242)
- TNFRSF4 (TNF receptor superfamily member 4)
- TRIB1 (tribbles pseudokinase 1)
- UBE3C (ubiquitin protein ligase E3C)
- UTP25 (UTP25 small subunit processome component)

Set: CPC006 SKM1 6H-bx-795-10.0
